Organism: Homo sapiens
Source: CM4AI KOLF21J CRISPRi Gene Perturbation Atlas, Harmonizome

Up-regulated genes (234):
A3GALT2, ABCA8, ACP4, ACSM5, ADAM8, ADCY4, ADGRG2, AHSG, AIM2, AIPL1, AJM1, ALDH8A1, ALDOB, ALX4, ANHX, ANKRD46, ANKRD62, APBB1IP, APOD, APOL6, ARR3, ASB12, ASIC4, ATP13A4, AURKA,
BCL3, BLNK, BOD1, BPIFC, C11orf87, C19orf67, C1orf141, C2orf78, C3orf85, CA5A, CALHM5, CARD9, CCDC17, CD177, CDH17, CFH, CFHR4, CHAD, CHRNA2, CHRNG, CISH, CLEC18C, CLEC6A, CMTM5, CNR1,
COX4I2, CRTAM, CST1, CTLA4, CTXND1, DRD5, DYTN, EFCAB3, EGR2, EHHADH, EXD1, F2RL3, F7, FABP12, FAM217A, FAM240A, FAM9B, FGD2, FIBIN, FKBP9, FMR1NB, FOXC2, FYTTD1, GABRR2, GALNT15,
GALNT9, GBX2, GCNA, GGT5, GPR132, GPR55, GYPB, GZMM, H1-8, HAS2, HAUS3, HEATR9, HPCAL1, HRH4, HTR1B, HTR3C, HUS1B, IBSP, IDH1, IGFL2, IGSF10, IGSF23, IL18R1, IL27, INSR,
IPO11, IRAG2, ISL1, ITGA9, IZUMO3, KCND3, KCNK3, KCNN4, KCNT1, KDR, KIAA0040, KIRREL3, KLF4, KLHL22, KLHL33, KLK11, LGALS4, LHFPL6, LMX1B, LRRC3, LRRC3C, LVRN, LYNX1, MAPK15, MBOAT1,
MCM9, MIX23, MLLT1, MMP20, MSLN, MUC16, MYH13, NAE1, NDUFA8, NFE2, NIP7, NLRP6, NPIPA9, NRSN1, NRXN2, NSMCE4A, NSUN7, NUBP2, NWD1, NXPH2, OCM, OLIG1, OPRK1, OR11G2, OR2A14,
OR2A5, OR52K2, OR5C1, OR9H1, ORC1, OSTN, P2RY2, PACS2, PAX4, PAX8, PCDHA3, PCDHB7, PCDHGC3, PDCD1LG2, PEAR1, PERM1, PGAM4, PHACTR3, PHOSPHO1, PLA2G4D, PPRC1, PRRT1B, PRSS36, PRTN3, PSKH2,
PTGER4, PYHIN1, RAB17, RAB1B, RASGRF1, RFPL3, RGPD3, RNASE1, RNF151, RO60, RSAD2, SAMTOR, SCGB1A1, SFTPB, SLC22A9, SLC2A5, SLC36A2, SLC36A3, SLC38A8, SLC46A2, SLC5A6, SLC7A9, SLITRK4, SLX4IP, SMIM31,
SMIM45, SPAG8, SPATA16, SPNS3, SPTLC1, ST6GALNAC1, STING1, SUGT1, TACR2, TAS2R46, TBXA2R, TECR, TFB1M, TMEM202, TMEM222, TMEM275, TMEM52B, TMPRSS6, TRIM77, TRPM8, TSSK1B, TWIST1, UBR4, UGGT2, ULBP1,
VASP, VCX3A, VN1R1, VPS13B, VXN, WDR64, WFDC13, WNT7A, ZNF25

Silenced gene: NFKB2
